# ZM-323881

Organism: Homo sapiens
Source: Enrichr library LINCS L1000 Chem Pert Consensus Sigs
Set type: genes differentially expressed after treatment with a drug or compound
Resource: https://maayanlab.cloud/sigcom-lincs/#/Download

Up-regulated or higher (246):
ABAT, ABLIM1, ACKR3, ACSF2, ACSL5, ACSM3, ACTA1, ACTN2, ADO, ALDH1A3, ALPK3, AMPD3, ANXA3, AP2M1, APOBEC3G, APOD, AQP3, ARPP19, ATP6V1D, AUTS2, BBOX1, BDH2, BIN1, BSG, BST2,
BTG2, CA11, CA12, CA2, CAPG, CCKBR, CCNB1IP1, CCNL2, CD164, CD44, CD58, CD81, CDA, CDC25B, CDC42, CDS1, CEACAM6, CEACAM8, CHMP2A, CHST15, CIT, CITED2, CLC, CNPY3, COBLL1,
COL2A1, COL4A3, CPE, CRABP2, CRISP3, CRYAB, CSRP2, CUEDC2, CXCL14, CYP4B1, DBP, DDX60, DEFA4, DEFB1, DHRS3, DKK1, DNAJA3, DPT, ECHDC2, ECM1, EDN3, EEF1A2, EGR2, ERBB2, EXPH5,
F3, FABP4, FBN2, FGFR1, FOLR1, FUS, GABRP, GALNT12, GLUL, GOLM1, GOLPH3L, GPATCH8, GPX3, GSN, GSTP1, GTF2H3, GYPC, HBB, HERC5, HERC6, HMGB3, HMGCS2, HOPX, HS3ST1, HSD17B11,
ID1, ID3, IFI27, IFI44, IFI44L, IFI6, IFIT1, IFIT3, IFITM1, IFITM2, IFITM3, IFRD2, IGFBP6, ISG15, KCNJ15, KLHL21, KLHL41, KRT18, LGALS3BP, LITAF, LMO2, LPCAT1, LPL, LTBP3, LTF,
LY6E, MAOA, MATN2, MDK, MECOM, MGAM, MMP9, MS4A3, MT1E, MT1G, MT1HL1, MT1X, MX1, MX2, MYBPC1, MYL1, MYL6B, MZT2A, NDRG2, NFATC3, NIP7, NPIPB3, NR2F2, NUPR1, OAS1,
OAS2, OAS3, ORC1, OXA1L, OXTR, P4HB, PAN2, PARP4, PDAP1, PDGFA, PDIA3, PDZK1IP1, PFDN5, PGGHG, PHACTR2, PIN1, PLEKHB1, PNPLA4, POSTN, PPIG, PPM1H, PRDX2, PRKCQ, PROM1, PRRG4,
PSAP, PSCA, PTCH1, PXDN, RAC2, RAD23B, RALGDS, RASA4, RCBTB2, RETREG1, RHOBTB3, RPA3, RPIA, RSAD2, RSL1D1, RTP4, S100A12, S100A9, S100P, SAMD9, SDC4, SEC61A1, SERPINA3, SLC25A37, SLC27A2,
SLC2A10, SLC38A1, SLC75A1, SLN, SLPI, SORBS3, SORL1, SOWAHC, SPARCL1, SPATA20, SPINT1, STXBP2, SYNM, TESC, THBS4, TMEM140, TNFSF10, TNNC1, TNNC2, TNNI1, TNNI2, TNNT1, TNPO2, TOB1, TP53,
TPBG, TPM2, TRIM22, TRIP6, TSPAN5, TSPAN6, TTN, TXNDC9, VAMP8, WFDC2, XAF1, YIPF6, ZBTB18, ZBTB20, ZDHHC11, ZIC1, ZNF160, ZNF44, ZNF721, ZNF83, ZNF91

Down-regulated or lower (247):
TBPL1, DIPK1A, PLAU, PMP22, FADS2, G3BP1, PLXNC1, CCNA1, THAP11, HLA-DPA1, TPPP3, ATP2B1, CPVL, IPO13, CXCL3, PHLDA2, TYR, SPEN, TYRP1, IKZF1, EGR3, GOLT1B, APBB2, SELPLG, PAK1IP1,
TFF3, FTH1, TRPV2, MFHAS1, EIF5, AREG, JMJD6, TMEM176A, EGLN3, STC1, PSMD12, REG3A, IER5, RNH1, YBX1, TMEM176B, AGAP1, COL6A3, PWP1, PPP1R15A, JUNB, AKR1B10, HACD1, NID1, DSP,
NECAP2, AHNAK, LRRC8B, SHB, CCN2, INSIG1, GALNT1, SNAI2, SMURF2, CLEC2B, TFRC, OPN3, TXNIP, HSPA1A, EDNRB, COG2, CXCL8, KPNA2, EXT1, PDGFRA, CRY1, RELN, NOL6, SOX9, SERTAD2,
RHOB, PRKAR2B, SLC7A11, TKTL1, MLPH, CGGBP1, ZNF589, CDKN1A, SSX1, TNS3, PLSCR4, NCAM1, GREM1, KYNU, MMP12, FABP1, NEO1, REG1A, TMEM158, THBS2, CHIC2, CDK6, SFPQ, KLF4, MPC2,
APOC2, NEDD9, CASP7, WDR26, PMEL, SRGN, LY86, UVRAG, KLF11, COCH, CPT1A, IGFBP5, LMCD1, RPS4Y1, GOLGA7, MAGEA6, CHAC1, PLSCR3, SQLE, MAGEA12, NTS, TIPARP, NID2, DUSP5, UCHL1,
IDI1, TM4SF1, TBX3, NQO2, ENAH, SATB2, TRPA1, STEAP1, TSPAN8, IDH3A, CTSK, SSH1, PRKCA, TGFBI, HPCAL1, AGTR1, CES1, ARF6, GPX2, OSR2, TFF1, BID, GAS6, CD47, CXCL5,
STX1A, KLF10, CCL20, TSPYL5, TM4SF20, IGFBP1, MAMLD1, TRIB2, TEK, MPP3, CCDC86, WFDC1, PLA2G15, LGR5, AGR2, NOTCH2, DAAM1, ZFC3H1, DNAJC6, GLRX2, SH3BP4, ARL4A, KIAA0930, POLG2, TRPM4,
ADAMTS1, CD36, TRIM16, OLFM1, ABCC2, SLC30A1, ALDH1A1, ATF3, CD55, SOX17, CXCL1, LEPR, MAGEA3, FKBP1B, HMOX1, MMD, PANK3, F2RL1, UBR4, AKR1C3, PEG10, NT5E, VAMP1, JAG1, CHGA,
CCNB1, RBM15, CXCL2, GNG11, PTRH2, SPINK4, TRIB3, KAT6A, HK2, RUNX3, ADGRG6, CX3CR1, TMEM70, WDR7, GALC, APOC1, SERPINB9, DHCR7, HMGCS1, RRP12, GATA6, DCT, A2M, RAB33A, SOX13,
TPSB2, SIK1, NUP153, PLAC8, TUBB2A, PID1, GCH1, FADS1, TNFAIP3, SYNCRIP, NFIL3, SELE, RGS2, SRPX, HIVEP1, ODC1, AHR, PRSS3, ASCL1, AXIN1, REG1B, VDAC3
